# CRCGN011_HEPG2_24H:K07

Organism: Homo sapiens
Source: Harmonizome dataset Carcinogenome Chemical Perturbation Carcinogenicity Signatures
Set type: small molecule perturbation
Association: gene-small molecule perturbation associations by differential expression of gene following small molecule perturbation
Measurement: gene expression by L1000 assay

vorinostat 20.01 um perturbation at 24 h in HEPG2 (Carcinogenome)

Increased expression (1000):
LGMN, TBC1D10C, DNM1, ALDOC, MCOLN1, STX1A, POLD4, FOXO4, PLA2G15, H2BC21, ST3GAL5, TAC4, DFFA, ZDHHC6, PTPN1, LSR, ZFP36, HMG20B, DNAJB1, ADRB2, CCND3, ALAS1, STIMATE, H2BC12, PIK3R4,
TERF2IP, EGR1, HERC6, NOSIP, FCHO1, AMDHD2, CORO1A, CARMIL1, BCL7B, GNAI2, ARFIP2, GET1, ATP6V1E1, ABCF3, RPS6KA1, ATG2A, CSRNP2, TMCO1, SLC25A4, TIMP2, RMC1, ATP6V0B, NIT1, RPS6KB2, STK10,
JADE2, CEBPZ, POLG2, CCL2, DERA, MALT1, TLK2, GFOD1, KDM3A, LRPAP1, TBPL1, SETD3, STXBP1, PPP1R13B, UBE2L6, HSPA1A, SPSB3, SIGIRR, PEX11A, CLEC16A, ATP6V1D, PDE6D, CASP9, SCPEP1, PPARD,
CYCS, TCEA2, CCDC92, SNIP1, COG4, HAT1, TNFSF9, UBE3C, ATP6V0D1, KCTD5, ITFG1, KIFBP, SLC8B1, TRAPPC14, TMEM50A, CYTH1, KCNK1, RNF167, PIK3R3, HINFP, WDR47, CGRRF1, SNAP29, ZCCHC14, FERRY3,
IFI6, STUB1, ARL4C, SLC25A44, GOLGA7, CDC45, ICAM1, ATG101, RUBCN, TUFT1, CEP70, TEX2, DHDDS, UBQLN2, EXOSC4, UNC93B1, SERPINE1, CCDC28A, TBXA2R, GSTZ1, RBBP5, GPR137B, CALM3, DPF1, GPN3,
MTMR14, PHKG2, CDPF1, RCE1, ID2, GNB5, TSPYL2, ICE1, GNA11, NECAP2, CCL3L3, BNIP3L, SIPA1, PI4K2A, ORMDL2, TRAFD1, GRN, AARS1, ZBTB48, KLHL26, APBB1, MACO1, NDUFV1, SMARCD3, UFD1,
CRK, DYRK3, GABARAPL2, SAP130, PSMD2, PHF1, TCFL5, PDCD6, KCTD13, ATP6V1H, IGFBP3, DUSP6, CNPY4, GCDH, GTF2A2, RER1, YPEL5, HPS5, CMTR1, UCN, DHX29, CALHM2, ZW10, FOXO3, FASTKD5,
ARHGEF18, GOLGB1, RAB11FIP1, ASB6, APBB3, INTS5, PRUNE1, FGD6, PAF1, BCAS4, NAB2, WDR70, H2BC5, ARHGAP25, CYP17A1, VAMP7, SIN3B, USP18, CNNM4, ZNF34, MEST, LCMT1, AAMDC, ADGRL1, STAT1,
RIC8A, MAGEB2, GLT8D2, NMU, RNF25, FTSJ3, ATP6V1C1, NPL, PAIP2B, DHX16, ACTR5, HMOX1, PARP6, VPS45, IRF7, TRAPPC6A, IQCC, STAT3, TKTL1, CCNJL, CCRL2, FRS2, NLRP2B, PI4KA, RSU1,
IRF9, KIF5C, MLF2, ICAM5, RFNG, PPARG, ZNF394, H1-2, FBXL6, TRIM37, NUP133, IFIT1, MAST3, H2AC25, TNFSF12, GTF2B, ARAP1, ZNRD2, UBE2Q1, MXI1, FAM234B, CITED2, TMEM41B, ARF3, TBC1D15,
SQSTM1, CTR9, UBE4A, TOP6BL, TLE6, H2BC9, MYLIP, TLR4, PLPP6, ROGDI, IFI27, TAF1C, UBE2S, ZFTRAF1, HECTD3, CCL4, FUCA1, C2CD3, TTC1, CHMP5, ISG15, WDR37, FAM174B, MAP3K3, ATP6V0C,
PLA2G7, CCNE2, GDI1, RARS1, UPF2, TMEM59L, RSF1, PLCH2, GMCL1, GNS, NOL3, BORCS6, DGCR6L, DFFB, CAV2, ADIPOR1, EDN1, MADD, HSD17B14, SDF2, HPSE, GTF2H1, HDAC3, ZNF324, PRPF18,
PLEKHM2, GADD45B, GSDMB, CAB39, ARID4B, NFS1, COG2, TESK1, LDHC, KIF17, PPM1D, ZKSCAN5, ESS2, LSG1, SH3D19, FBXL18, H2BC4, OPLAH, ABCG1, MKNK1, KLK1, RPS6KA2, AP5Z1, EBNA1BP2, FAM117A,
WRAP73, RECQL4, RGPD1, KANK3, SRD5A1, MED15, NME7, ALKBH1, EIF2B2, KCTD17, ELAVL3, SEMA6C, PSMD9, GPR162, M6PR, KIF2C, HSPBAP1, TDRD7, UNC119, DYNC2I1, RTF2, CDK11A, HSPA1B, UNC45A, SHARPIN,
CSNK1G1, ELL, PPY, STX12, ZNF646, MAN2B1, ULBP2, MATK, SMPD1, TRAPPC4, SERPINI1, VPS33B, SLC17A7, DHX57, CDC40, PIP5K1C, HERC5, ZMYM1, SAP25, BAZ1B, INPP5K, GPAA1, INTS3, WWC1, HMGXB3,
WDR44, GBA1, USB1, FIG4, SPEG, MAPK8IP2, GAL3ST4, LSM1, ARID5A, CMC2, TMEM134, CHKA, SH3BP1, CBX7, KIAA0930, CPM, TNRC6B, ATP5F1B, ACP5, LOC112694756, SYP, ZFC3H1, PPP2R5B, ATP1B2, TCF15,
SLC50A1, ABHD11, RASA4B, ZDHHC4, SUPT5H, RNASE6, SDHA, RAB6B, FKBPL, PCMT1, DCAF6, H2AC6, UAP1L1, YJU2B, SDK2, CACTIN, POLR1A, TRIM11, TTLL3, CYTH4, TUSC2, TUBA4A, CRABP2, DHX40, EIF2B1,
SLC52A2, CLPTM1, RUNX3, GM2A, ETV6, PXMP4, TPST2, CRTC3, NXPH4, PPIP5K1, SLC10A3, UBXN1, ACAD8, SENP2, MFAP4, ZNG1A, WDR19, NUP155, CALCOCO2, DYNLT1, SNTA1, PSMD12, TP53BP1, RASA4, HPCAL4,
CCDC71, DDX49, CBX4, TBX2, RPS6KB1, SAP30L, MNAT1, EXOC3, EDC4, MRNIP, PBXIP1, RND1, QRICH1, ARC, GJA1, OSTM1, SLC2A6, CACNA2D2, METTL2A, PAPSS2, GPHRA, PLK3, TRHDE, PTP4A3, PSMD13,
SAMD9, MEN1, SIRPA, FKBP6, CREBL2, HCFC2, ATG4B, PICK1, NR1H2, OCEL1, BBC3, CDK7, SF3B4, ZDHHC11B, MAPRE3, TTC33, AMZ2, CDK5RAP1, TREM2, CALCOCO1, UEVLD, ACTR6, DSE, GSTP1, PLPPR2,
KLK5, KIAA0319, DDX27, TENT4A, SLC27A6, CREG1, WIPI2, RAD17, RTN2, SLC35A3, PAOX, DZANK1, KLC3, TRIM62, NCOA3, PPP1R16B, OTUD3, PFKM, ZNF205, BAMBI, IGSF3, DKKL1, DDX47, ACOT7, SF3B5,
CELSR2, LAMP3, ITGA7, LDHD, PMP22, ARVCF, TIPARP, ARHGAP8, RPS6KC1, RNF114, UVRAG, IP6K1, HELZ, MYT1, SPCS1, TUT1, KCTD2, GAS6, SNAPC2, NCAPD2, RUSC2, YY1AP1, WASHC5, TESK2, SMARCD2,
CHERP, TSG101, AKAP3, CACNA1B, CATSPER2, PRPF3, GET3, ADIPOR2, KIF3B, GDAP1, RNF31, CHMP1A, MARK4, ABCA7, FSTL3, BAD, NTAN1, NFKBIE, LMBR1L, DMAP1, MN1, H2AC19, NAA40, LIAS, ANKMY2,
MTOR, TEX14, TIGAR, TYW2, LAIR1, LDHB, RUFY1, USP20, ARPIN-AP3S2, EHD4, RIGI, ZER1, PLEKHO2, SPINT2, CCIN, THEMIS2, CTBP2, SMIM44, RASSF7, RASL12, PRR14, HOOK2, GCC1, AGER, ABHD17A,
LRCH4, CAP1, IRF8, CHAC1, ZSWIM8, IZUMO4, ISG20L2, MTRR, RB1CC1, EDC3, FAM193B, NOTCH1, IER5, SNN, TEAD3, ENPP4, CRNKL1, DLL3, SPTLC2, SCYL3, PPP1R10, COLQ, ERI3, POP5, OSBPL11,
TNFSF10, SBDS, TAOK2, CORO1C, GSTM4, VAV1, GRINA, SERTAD3, LPXN, TRAF6, KLHDC10, HPCAL1, CYP11B2, TDRKH, NPTX2, PAFAH1B2, APH1B, PIK3C2A, ADAP2, MAP2K1, DHRS7B, ZNF500, RBM12B, GIT1, DOK7,
MFAP1, SLC22A17, NIPBL, ATP10D, SETD1A, SFTPB, DVL2, PITX3, WDR76, SPATS2, PRSS21, LOC127933115, PRKAG1, DPM1, ARL3, BRMS1L, SH3GL2, EXOC2, C6orf89, SAFB2, CDK5, LTA, CD83, PEX3, IFT57,
PPM1G, CSRP1, DROSHA, RTN3, FFAR3, DNAJB5, ANAPC2, TNFRSF13B, ALX3, ARMCX2, CCN5, GPATCH1, RAB3A, AAGAB, MECP2, WDTC1, CD9, FAF1, HEXIM1, UNC13A, IFT38, RINT1, GDPD5, RAB29, OPRD1,
BIN3, IL10RA, SLC25A5, TM7SF2, GNAI3, STX5, CDK2AP2, GTF2F1, TRIM52, PANK4, RABGEF1, RIDA, BRF2, HSFX2, MIS12, PALM, HDAC5, VIPAS39, PDE2A, CLBA1, HAND2, SSTR2, CA4, CYP46A1, DCAF10,
PCYOX1, CD47, LAMC3, RRAGC, AMN, CDKN1C, PWWP3A, CPSF4, MT1M, BBS10, KDM5A, CRYM, MARK2, PPFIA3, HEBP1, SUGP1, PLXDC1, KATNA1, NPR1, PLEK, SLC26A6, CDC37, ITM2C, MT1E, WNT10B,
NAT8, H1-10, SYNPO, UBN1, CSPP1, SGK1, FXR2, CELF3, IFI44L, VPS35, LTA4H, MMP2, SPAG9, FAM110D, CPLX3, RNF13, MLF1, TEFM, DHX58, FBRS, SPSB1, CHD6, CSF1R, TOLLIP, ATP6V1B1,
TUFM, CAV1, ISYNA1, SNAPC4, LEMD3, CYB5R1, SURF1, MICA, ADGRA2, PHC1, PER1, TMEM127, INTS12, OBP2B, AKR7A2, TOR1B, NLK, CPT2, S1PR5, KCNMB4, IFNAR1, TSEN34, SLC6A15, JPH2, DHX8,
ZNF609, OPTN, COQ9, VAC14, TPI1, MPPED2, ADAR, SH3BP5, EHBP1L1, MDH1, PCDH17, CYP2A13, CEP72, BLM, SNPH, NLGN3, TMEM176B, AKAP8, MAD2L1BP, HIC1, FUT1, WFDC2, VEGFB, MX1, RBM8A,
POLR2J3, LDB2, ACTL8, SUPT4H1, IL1B, TMEM115, ZMIZ2, IQCE, ERC1, WHR1, ADGRE2, MOGAT1, RBM6, PDE8A, MTNAP1, LINC02762, CD53, TARS2, MAP7D1, SIGLEC1, MARCHF2, IDH3A, ARMCX4, FOSB, DTX2,
RING1, CLSTN3, GDE1, VPS11, WLS, WDR26, SLC34A2, OGA, INTS8, PEX11B, PPP4C, SLC9A5, PI4KB, PCSK1N, ARHGAP33, SLC61A1, MAPK3, SALL2, BCAS2, NEO1, ATP11B, IFI44, ANKS1A, NFIL3, RNF19B,
CCNF, KIF21B, PLSCR3, NUCB2, HS3ST2, TMEM35A, TRIM23, POM121, ABCC5, GSTA1, GNB1L, MTCH1, GRB2, CLTB, GAB2, PRIM2, IGSF6, CARD10, ROBO3, RASAL2, CATSPERH, VAMP2, HCCS, VAMP3, ESRRA,
TLN2, LIN37, TPST1, WDR73, MICB, IFT27, ASCL1, EBI3, MSH2, ALKBH4, BPGM, DMPK, CEP131, BCCIP, NFKBIL1, AFTPH, USP15, SLC15A3, PITPNC1, RHOT2, NCALD, DAB2, CYTH3, PTAFR, ZNF696,
NT5DC3, ZNF212, PEX16, SLC46A3, EZR, SLC25A28, DGCR2, NHERF1, AP3B2, MAGEA9B, CLTCL1, MYO9B, ADARB1, VPS8, ENTREP1, RPL26L1, ING1, METTL25B, TMEM184B, KANSL2, MRPS22, GGA1, CLCN6, MFN1, CEP192,
PRSS53, CLCN7, PTPRN, DDX46, EPN2, SMIM29, DLX4, CENPS-CORT, LZTR1, TPMT, INTS11, TXNL4B, SPATA2, KLHDC4, WIPF2, BAHD1, MYO9A, KHDC4, SMUG1, DDX23, DAAM2, PLD3, MAP3K14, DOC2A, HPS6,
ELMO3, KATNIP, PIK3R2, OSER1, ARHGAP45, GLO1, SLC2A5, FAM53C, IPPK, CIB1, RPS6KA5, NDRG1, CBR1, C1QB, CAVIN3, CCDC85B, FABP3, STRADA, SF3B2, SLC25A1, CYB561, CCT2, NSD1, SOWAHC, PLEKHH3

Decreased expression (839):
ETFB, CDKN1B, PSMG1, TIMM9, SLC5A6, KEAP1, PCBD1, MYC, PGM1, HMGA2, ADI1, PLOD3, PLK1, CDK4, UBE2C, DSG2, RPIA, SLC25A13, TLCD3A, FOSL1, CCDC86, IGF2BP2, DHRS7, PCCB, PPP2R3C,
CCNA2, DECR1, DCTD, TCTN1, B4GAT1, STAP2, NFKBIA, CRYZ, CNDP2, SLC35F2, PGAM4, POLE2, ECH1, HEATR1, PCK2, BMP4, SQOR, MRPS16, ITGB5, SUV39H1, LOC124907782, PROS1, NNT, FHL2, TLE1,
IARS2, PHF2, ANXA7, FIS1, SOAT2, SCCPDH, APOA2, ZBED1, CDC20, ANKRD10, FGFR4, GDF15, ITIH2, MAPK13, ASGR2, LRRC41, FBXO7, ANP32B, ACOT2, BDH1, LPGAT1, PECR, AHSG, PSMB10, RAP1GAP,
APOH, CD320, CHEK1, IGFBP1, CEBPA, RPS4Y1, FABP5, PLEKHJ1, GAS2, F5, CHAD, GTPBP8, TMEM109, GTPBP6, MRPL12, APOB, FXN, MICALL1, LSM6, SENP6, USP22, PAICS, MGST2, NUP85, SPAG7,
INPP1, SERPINA7, CDK1, TRIB3, PYCR1, ISOC1, ERBB3, NSMAF, TSPAN4, ATP7B, HDAC2, MYLK, RRAGA, ASPSCR1, S100A13, ENOPH1, TPM1, SIAH2, ERBB2, TEAD4, TNFRSF21, FAT1, SPTAN1, NCK2, SEC23A,
ATIC, SERPIND1, ELOVL6, DCK, HNRNPA2B1, ASGR1, POLR2I, IPO5, A1CF, SYPL1, AMBP, TXNDC5, HSPD1, SLC7A5, IFRD2, TM9SF3, TMEM97, LSM7, CA5A, SERPINC1, VIL1, TIMM13, ALDH5A1, ZNF274, SKIC2,
MAD2L1, LGR5, EPS8L3, MAPK1IP1L, CDK6, PON2, PUF60, SPAG4, CLPX, ATP5MC1, GBE1, CPB2, ABCG5, CPNE2, GNAS, NME1, PYGL, POLR3E, PSMB8, LRRC61, GNPDA1, COA3, ORM2, TOP2A, S100A4,
SMAD3, MZT2B, RCN1, CARS2, HOXB9, SUMO4, CASP7, MRPS2, NT5DC2, KANK1, CNIH1, CLDN1, HTR1F, PMF1-BGLAP, CCND1, AGMAT, DAZAP1, NEK3, CHPT1, CMPK1, ACTR10, PEG3, EXOSC8, SLC2A1, HMGB2,
APOA1, HPD, PPP1R8, TF, HSD17B11, IARS1, APOC3, FBXL4, GSTO1, SGSH, CCNB2, MATN3, FAM169A, ACAA1, MANEA, ECPAS, ALDH3A1, DNAJC15, BNIP3, THOC7, HSPE1, HADH, SRMS, HNRNPA3, SLC43A1,
MRPL19, GLRX, PSMA3, TSEN2, ITGAE, PARP4, SREK1, MINDY3, SP3, PPM1H, SLC2A2, ACSS3, SCRN1, COL18A1, MZT2A, ALDH1A1, CD99, PFAS, SH2D1A, NOP14, MYO5C, MAT1A, NME2, PROSER1, ATF5,
SERPINA1, SELENOF, PTX3, ENOSF1, HIF1A, SLC35D2, MBNL1, MTR, PTMA, PHKA1, XPO7, AURKB, DDX3Y, WEE1, FAM216A, EIF5, TM4SF5, TCERG1, ORM1, IDE, ERO1A, UFC1, VDAC1, HJURP, SMARCE1,
PRKAB2, SACM1L, TMEM123, MBL2, DHFR, ALG5, MBNL3, ACYP2, CLCN5, NR2F6, SNRPA, SPRY2, TRMT11, ACOD1, GAR1, LAMC1, NRIP1, UGDH, SUCLG2, IBTK, LMNB1, PHF11, CTPS2, CSF2RB, ADH6,
HLF, HOXA5, RAD23B, ZNF324B, GLDC, PRDX4, MRPL23, GGH, ACOT9, BGLAP, VGLL4, SERPINF2, HMGB1, APOM, GPX2, FOXM1, TCEAL4, CHFR, MRPS7, ACAN, RFX7, THOC1, MCM5, ANXA6, ATP5ME,
ANK3, QTRT1, ABCB4, ADSS2, TATDN2, MRPS18B, WDR12, SCAND1, FBF1, LSM5, SAA4, HHIPL2, UBE2E1, GALE, MCM3, CYTL1, NCKAP1, SHMT2, ZFY, CTNNA3, SH3TC1, PACSIN3, HDDC2, TXNDC15, RIOX2,
COMMD10, WDR33, HKDC1, TFDP1, BIRC2, PSD3, NUCKS1, CDH19, E2F5, SLC30A10, MTTP, SPIN2B, USP7, SERPINA10, GNG4, ANK1, PTPN3, NFKB1, CASC3, FCN1, NCSTN, MSMO1, DMAC2L, POLA2, TP53,
B4GALT6, WDR77, PSAT1, SLC25A2, DARS1, PTGFR, GLOD4, CASD1, INHBE, TMEM33, TOR1A, RBX1, CD58, SORD, ABCE1, MORC4, LYZ, TRIB1, SULT2A1, SLC7A11, TIMCC, CEBPG, CST3, PFKL, DCPS,
TTF2, ZWINT, GPR35, DLGAP5, CCL15, RGS2, SEPHS1, ANKRD44, ARPC3, MGMT, PDIA5, CKS2, MED28, PPP2R3B, MRPL24, ITIH3, TCHH, NDUFB2, UTP20, AVEN, RABEPK, VTN, CA9, CDK2AP1, NCOA2,
TPGS2, LIN28A, STK25, ZHX2, S100A1, PLBD1, ADORA2B, PRRG1, ERLIN1, PARP2, DICER1, ACSL6, CKAP4, DNPH1, RYR3, MYDGF, MEX3C, DTL, EDEM1, IGSF1, NIT2, F7, SRP9, RCBTB1, KCTD15,
UGT2B10, PRCP, ABT1, TXNRD1, CTPS1, PPP1R14B, SEPTIN9, CPQ, UBE2E3, SLC25A6, ANAPC1, SYNE3, SEPTIN8, SPATA20, ALDH18A1, GPER1, AKR1D1, ZMYND11, SSUH2, ABL1, ANXA4, HNRNPD, RBFA, SINHCAF, TOP2B,
MRPL3, VAMP5, SLC47A1, PPP2R1A, PINLYP, UNC5C, GCHFR, NIPAL2, QPRT, S100B, CNPY2, KYAT3, TPX2, TTR, CHAF1A, S100P, ZNF236, NFE2L2, PSMC6, MTA1, SNRPE, SNTB1, DLK1, NETO2, PROX1,
HBQ1, CLN6, CRIPTO3, RWDD3, EML4, ZIM2, PTPN20, MPST, HGSNAT, HGD, BMPR1B, AXIN1, CTSE, GDF3, PEBP1, ROBO1, LSM3, URM1, ALCAM, EEF1E1, ARSL, ASCC3, IL36G, LYRM1, BAZ1A,
RBP4, RPS27L, EEF1AKMT3, G6PC3, ZNF721, STEAP3, AURKA, GNG5, FCGRT, UGGT1, KIF4A, MRPS27, S100A9, CYP7B1, TTC19, ZBTB38, HLA-DRB4, VAPA, NCOR1, SLC20A1, XPNPEP1, NLRX1, TIA1, SDC2, CYP1A2,
EIF4E, TCEAL1, BARD1, IHH, SLC1A5, SNX17, REEP5, VPREB3, FOXA2, CYP2C9, NUP88, RFC3, PLP1, MMP8, PAPPA, SLC25A38, AHNAK2, MSL1, LUZP2, ZFP30, RAP2C, MRPL15, KIF15, APOE, STEAP1,
MED4, CHURC1-FNTB, TACC3, RHBG, MAGEL2, CPNE1, GPX7, KCND2, PTPRZ1, TP53I3, AIMP1, SSRP1, PMP2, CD1B, SNRPF, ARHGEF10L, TBL1Y, GNL3, FMOD, SLC35B1, BATF3, FAM124B, MADCAM1, FBXO17, ERAL1,
CASP8, KCNK12, CBFB, MYL1, TXLNA, IRAK1, ZFX, MINDY1, SH2D4A, PNO1, TLK1, SNX5, SORBS3, SERPINA6, KLF1, ELOVL2, GUF1, DCAF17, PUS1, MANSC1, CRTAP, RTRAF, GATA4, INAVA, ELAVL2,
TRANK1, ELSPBP1, ANGPTL7, SALL1, DTYMK, DCT, ATP10B, YBX3, NSUN3, MTHFD1, IL4R, NXPE3, COL9A3, COL2A1, ITPA, TRAF5, EMP3, UGT2B28, NCAM2, TIMM17B, RAG1, CDCA3, DUSP3, OTUD4, DYNLL1,
NPC1L1, KLF3, RNF43, NPY5R, OGFOD3, TRPV4, XRCC3, SEMA4G, NLE1, NID2, LAD1, TMED5, DUT, FGF4, FERMT1, MEFV, TFF2, TMA16, POLR1G, CYP3A4, NPY2R, RPS6KA3, VWA8, CAPRIN2, KIF11,
HAS2, CD28, ATP5MF, ACY1, NIPSNAP1, GTSE1, AZIN2, LY75-CD302, MELK, FABP1, IL21, C5, CDC73, SPACA9, MCM9, ZSCAN12, BMX, SPTA1, VCAN, PSMD10, TRAF1, PAQR6, MLH1, RPH3AL, HMBS,
ALX1, ATP9B, TMEM43, CLEC2D, HTR2C, TGFBI, IVL, ANXA1, MXRA8, C8A, SLC7A1, ANKRD34C, ZFP69B, EPRS1, CYP2F1, RBBP4, PPP4R1, EEF2KMT, NSD2, FAM120A, CTDSP1, RFK, ZFP36L1, SLC6A1, OXA1L,
WDR43, TNNI2, GINS2, STK32B, TRIM58, GYG2, PAH, PSMB6, YTHDF3, HACD1, OIP5, AEBP1, RBM5, RCC1L, LIN7A, SNRPG, ASB9, KCNE4, AP1S2, FKBP3, SNRPN, RELN, URB2, FGF20, VOPP1,
TM4SF1, DEPDC1, PHF14, ATG3, TMPRSS4, DPYSL2, CXCL8, CARTPT, PACRG, IL32, COCH, CCR8, TMEM177, MTNR1A, PPIP5K2, GRIP2, DPPA4, SLC6A9, OR10C1, HEXB, SMYD5, PTPN9, SLC22A3, LRIG3, SLC27A5,
ZNF367, HRC, KDELR2, SAP30, TRPC3, TMED1, ANXA5, RAN, SERPINA4, IGLL1, RAB11FIP2, ZNF614, KDM5D, MAP4K5, TNFRSF10B, AVPR1B, LARS2, SMAGP, SCRG1, HNF1B, EDAR, SCUBE2, IL36RN, NME4, NUP54,
TRIM10, CGREF1, TMEM258, TNPO1, CIDEB, MELTF, MORC3, RXRG, VPREB1, PDGFC, MAP1B, IL4, TMBIM1, LRRC8D, PCIF1, FAM110B, NDUFB4, RAB33B, LPIN2, PTBP1, KRT24, PGC, DZIP1, ARL6IP4, JAM3,
ABCC3, AIG1, ABAT, CTDNEP1, MATN4, SMARCB1, CAPZA1, TIMELESS, WDFY3, PLK4, LOC124907090, ARF6, PES1, ICE2
